# TRIM45

Organism: Homo sapiens
Source: CM4AI KOLF21J CRISPRi Gene Perturbation Atlas, Harmonizome

Up-regulated genes (192):
ESRRB, MAPK8, PRKCE, PHF24, UCP1, RBBP4, SPACA4, SERPINC1, CYP2D6, RRP36, BDKRB1, VWA3B, SLC25A37, UTP11, THTPA, FREM3, AGTR1, INTS1, WFDC13, ARL13A, CLDN2, NIPAL4, INPP5J, SLC2A2, PTPN22,
PPP1R2B, MAB21L3, STEAP4, KRTAP12-1, NAMPT, MYL10, DUSP13B, TFAP4, IRGM, GDPD4, CHIC2, RFPL1, AMIGO3, VDR, SCNN1G, MTTP, PCDHGB2, SLIRP, C15orf62, FANCG, MLN, TNFSF8, MYOC, KCNA5, MUC17,
DCDC2B, ADRA1B, ASGR2, PDCD6, CFAP184, DDX43, MAPK10, CCDC68, IL31RA, TMPRSS11F, CD226, CER1, CMYA5, TRIM60, AOC1, NECTIN4, MMEL1, EVPLL, CFAP65, ROPN1L, SIX1, FBXL8, SULT1A2, VCX3A, CATIP,
RPEL1, RWDD1, SCGN, OTUD6A, NPC1L1, OLIG2, TECRL, PSMA3, GADL1, LRTM2, SLC32A1, MNT, CA9, PCNP, OR9A4, CSF3R, CACNA1G, IL5RA, ACE2, LGALS12, APOC4, MFF, MBOAT4, CFHR3, METTL9,
LRRN4, TMEM79, FGL2, MRPL42, PKDREJ, LMX1B, PPP1R27, ZSWIM7, LOC124906010, CEACAM7, COPS5, TUBB8, FAM228A, P2RX2, VSX1, TBXT, LOC124906892, DDX1, CABLES1, BCAS1, CHCT1, LCT, EMC2, CDCP2, OR10A6,
MCHR2, GLP2R, GARIN6, CFC1, HNRNPA2B1, VXN, GAD1, GRK1, IFNK, KLF15, LURAP1L, ZNF266, EIF2S3B, PRR35, DDN, C4orf54, CD80, OSTC, SPATA31E1, CACNG1, FTH1, TCF25, RNF152, CELA2A, HBZ,
TRPV6, NLRC4, SLC35G5, LOXL4, CD160, FGF13, NUP93, DCT, BNIP1, NDUFB10, RELB, OASL, NGLY1, HMGB1, SLC20A1, TAS2R50, C4orf17, VAPA, NT5DC4, ZNF611, BMP3, CRYGD, RPL19, SELP, GOT1,
SAMD12, S100A5, GSG1L2, POPDC2, OR8D4, MAGEA12, KLRC2, PDF, PRH2, SPDYE6, SULT2A1, MEIS1, ASB9, MSX1, CD209, FGB, MMP10
